# Astroglial Cell-Autonomously Mir-128 Mglur5 GSE157723 1

Organism: Mus musculus
Source: Enrichr library RNAseq Automatic GEO Signatures Mouse
Set type: genes differentially expressed between conditions of a GEO RNA-seq study

Up-regulated or higher (250):
1700066M21Rik, 2310022B05Rik, 6430571L13Rik, 6820431F20Rik, Abhd4, AC149090.1, Acta1, Adgrb2, Adora1, Angptl4, Aopep, Apmap, Apold1, Aqp9, Arel1, Armcx3, Arpp19, Art1, Atg12, Atp2a1, Atp6v0e, AW011738, AW822252, Azin1, BC004004,
BC005537, Bmi1, Bptf, Btg2, C1qtnf5, C2cd2l, C730034F03Rik, Capn12, Carhsp1, Catspere1, Cbx3, Ccdc142, Ccn1, Cd9, Cdh20, Cdk5rap1, Cetn3, Cggbp1, Ckm, Clic4, Clptm1l, Cltb, Col9a3, Coq10b, Crebl2,
D17H6S53E, Ddhd1, Dhrs13, Dhrs3, Dkk3, Dpm2, Dusp1, Dynll1, Efemp2, Efna2, Egr2, Emc6, En1, Endod1, Eno1b, Entpd6, Erg28, Eva1a, Fads1, Fads2, Fam174a, Fgf2, Flywch2, Fmnl2, Fos,
Gadd45b, Gdf7, Cycs, Gm10146, Gm10182, Gm11225, Gm13736, Gm14121, GM15662, GM17661, GM20388, Gm21092, Gm28557, Gm42715, Gm6710, Gm7367, Gm8325, Gng4, Gng5, Gpm6a, Gpr137, Gpr162, Grip2, Hacd3, Hebp1,
Heyl, Hsd11b1, Id1, Il10rb, Il11ra1, Il17ra, Il34, Iqschfp, Irf2bp2, Irf2bpl, Josd1, Junb, Kcnip3, Klf4, Klhdc8a, Lars2, Lgalsl, Lmbr1, Lrfn4, Maff, Map7d2, Marveld1, Max, Mrgbp, Msx1,
mt-Co2, Mtdh, Mtf2, Mybpc2, Myh4, Myh8, Mylk4, Nagpa, Nedd9, Nfe2l1, Nfkbiz, Nnat, Arc, Npas4, Nptx2, Nr4a1, Nrarp, Nrxn2, Nxf1, Nxnl1, Ogfod3, Paqr6, Pbx2, Pcdhb6, Pcsk6,
Pdpn, Pecam1, Pgrmc1, Pheta1, Plekhb1, Pln, Pnma8a, Pold4, Pomgnt1, Pon2, Pou3f2, Ppfia1, Prelp, Prxl2a, Psenen, Ptms, Pyroxd2, Rab18, Rab21, Rab2a, Ramp1, Rcn2, Rell2, Rhebl1, Rlbp1,
Rnf11, Rnf167, Rnf227, Rnf44, Rpl13, Rps27, Rps29, Rps8, Rtn3, Sall2, Sc5d, Sdc4, Sec11a, Selenof, Sfrp5, Sik1, Skap2, Slc20a2, Slc25a34, Slc30a1, Slc39a1, Slc39a3, Slc6a8, Slc71a2, Smim15,
Snx18, Sox1, Sox2, Sp4, Sparc, Srsf3, Stim1, Stk35, Stx7, Syap1, Sypl2, Szrd1, Tm9sf3, Tmbim6, Tmed2b, Tmem127, Tmem167b, Tmem191, Tmem200c, Tmem216, Tmem38b, Tmem68, Tmod3, Tmsb15b2, Tmtc2,
Tmx1, Tnnc2, Tnni2, Tnnt3, Tor1b, Trp53inp1, Tspan33, Ttn, Twsg1, Txndc9, Tyw5, Ube2g1, Ubxn8, Vapa, Vbp1, Vps37b, Yipf2, Zbtb5, Zdhhc6, Zfand5, Zfp219, Zfp334, Zfp36l2, Zfp456, Zrsr2-ps1

Down-regulated or lower (250):
Nckipsd, Nisch, Tank, Msn, Nopchap1, Dynlt1a, Fgf1, Hmgcs2, Exoc6b, Hmgn2, Gbp2, Rhoj, 2310061I04Rik, Ice1, Nf1, Adgrg6, Dhx8, Cisd3, Sgk2, Mdh1, Mms19, Ly86, Fmr1, Fxr2, Ccdc3,
Aldh7a1, Rgs7, Atmin, Ddb1, Mybbp1a, Kat6a, Clec16a, Chd6, Nup153, Aacs, Polr1a, Rasgrf2, Csf1r, H3c1, Tbl3, Katnal1, Mink1, Pik3ca, Ppm1f, Cd7, Wdr18, Eprs1, Abtb3, Timeless, Klhl11,
Tuba1a, Fam98b, F11r, Rrp1, Tmem232, Lrrk2, Xab2, Copb2, Tdg-ps, Kpna1, Flii, Pex26, Grk2, H3c7, Gnpnat1, H2bc3, Rps6ka6, Senp8, Htr1b, Plec, Rab11b-ps2, Iqsec1, Birc6, Nfat5, Lonp2,
Nol10, Rac3, Pck2, Eef2, Sik3, Tada3, Prmt1, Gm6136, Secisbp2l, Nup85, Hk1, Gsn, Afg2a, Thsd7a, Stk39, Ddx24, Setdb1, Trim35, Gnpda1, Rph3a, Snrnp200, Prpf6, Focad, Cgn, Nat8f3,
C1ra, Pald1, Pi4ka, Tcf25, Kbtbd2, Nup188, Fkbp4, H2bc4, Vars1, Btbd9, Cad, Ap2m1, Jup, Rps6ka1, Yae1d1, Mettl25b, Nkd1, Ahsa1, Eif3c, Ube4b, Fasn, H4c3, Gcn1, Eif4a-ps4, Tuba1b,
Nrdc, Wdr26, Pcdhb9, GM42688, Fam120b, Sncaip, Efcab10, Lsm10, Bpnt1, Slit2, Myh9, Eif2b3, Mipep, Lrba, Aco2, Tgfb1, Pctp, Prrg1, Kpna6, Ogdhl, B3gat2, Gm12286, Asxl2, Togaram1, H1f2,
Carm1, Ngrn, Rundc3a, Lta4h, Atat1, Fn1, Enpp2, Qdpr, Slco5a1, Pfkm, Pdcd11, Arpc4, Cdyl2, Serping1, Gm45062, Fbxo38, Thbs4, Vim, Eno1, H2bc9, Ttc34, Gpi1, Cyp27a1, Pik3r3, Pcdh11x,
Nup160, Arhgdib, Pus7, Kcnip1, Capzb, Dmkn, Eif3b, Fbln7, Wnk2, Gapdh, Ncapd2, Pdk1, Srpx2, H4c6, Med27, Ecrg4, Bdnf, Pkm, Nans, Dgkb, Psmc4, Mgst3, Taf1, Mrps12, Fzr1,
Rhpn2, Mtor, Ankrd29, Aldh1l1, Lgals9, Dysf, Ttc27, Pygl, Plekhh2, Tmem145, Palld, Slc12a2, Odad3, Zc3h3, Rab11fip5, Asap1, Cerk, Exoc4, Zbtb20, Acly, Aco1, Nsun2, Pbk, Ogdh, Wrap73,
Zfp92, Anxa2, Rph3al, Zbtb38, Ahnak, Pygm, Ipo5, Srrm2, Ctsc, Pdp1, Dpcd, Casp1, Ces5a, Nectin1, Pfkl, Nuak1, Atxn10, Arfgef1, Sec23a, Gfpt1, Glrx2, Kcnk2, Ttc3, Als2, Kars1

Study: GSE157723
